CRCGN015_MCF10A.TP53.M_24H:B14
Homo sapiens, Harmonizome dataset Carcinogenome Chemical Perturbation Carcinogenicity Signatures

hp163 perturbation at 24 h in MCF10A.TP53.M (Carcinogenome)

Set type: small molecule perturbation
Association: gene-small molecule perturbation associations by differential expression of gene following small molecule perturbation
Measurement: gene expression by L1000 assay

Increased expression (12):
STK10, SLC1A4, MAP7, DENND2D, LYN, PKIG, MBNL1, RALA, ACAA1, GSTZ1, H2AZ2, CNRIP1

Decreased expression (7):
- HAT1 (histone acetyltransferase 1)
- UBE3C (ubiquitin protein ligase E3C)
- PRCP (prolylcarboxypeptidase)
- NGRN (neugrin, neurite outgrowth associated)
- PCCB (propionyl-CoA carboxylase subunit beta)
- PRKRA (protein activator of interferon induced protein kinase EIF2AK2)
- DYNC1I2 (dynein cytoplasmic 1 intermediate chain 2)
